# BRD-A09984573_CD 01333_HCC515_6.0_h_10.0_um

Organism: Homo sapiens
Source: Harmonizome dataset LINCS L1000 CMAP Signatures of Differentially Expressed Genes for Small Molecules
Set type: small molecule perturbation
Association: gene-small molecule associations by differential expression of gene following small molecule perturbation
Measurement: gene expression by L1000 assay

Increased expression (49):
- 1060P11.3
- ANG (angiogenin)
- ANKRD13C-DT (ANKRD13C divergent transcript)
- APLP2 (amyloid beta precursor like protein 2)
- AQP3 (aquaporin 3 (Gill blood group))
- CBR3 (carbonyl reductase 3)
- CD9 (CD9 molecule)
- CHI3L2 (chitinase 3 like 2)
- CLEC3B (C-type lectin domain family 3 member B)
- COCH (cochlin)
- DAXX (death domain associated protein)
- DEFB1 (defensin beta 1)
- DNAJB2 (DnaJ heat shock protein family (Hsp40) member B2)
- DSG2 (desmoglein 2)
- EPHX1 (epoxide hydrolase 1)
- F2RL1 (F2R like trypsin receptor 1)
- GCLM (glutamate-cysteine ligase modifier subunit)
- GSTO1 (glutathione S-transferase omega 1)
- H1-2 (H1.2 linker histone, cluster member)
- H2BC12 (H2B clustered histone 12)
- HMGA1 (high mobility group AT-hook 1)
- HMOX1 (heme oxygenase 1)
- HSPA6 (heat shock protein family A (Hsp70) member 6)
- IGHM (immunoglobulin heavy constant mu)
- ITM2A (integral membrane protein 2A)
- KIF5C (kinesin family member 5C)
- LBH (LBH regulator of Wnt signaling pathway)
- LGALS3 (galectin 3)
- LRRFIP1 (LRR binding FLII interacting protein 1)
- MFAP3L (microfibril associated protein 3 like)
- MICB (MHC class I polypeptide-related sequence B)
- NKX3-1 (NK3 homeobox 1)
- NQO1 (NAD(P)H quinone dehydrogenase 1)
- NRN1 (neuritin 1)
- NTRK2 (neurotrophic receptor tyrosine kinase 2)
- PIR (pirin)
- PSD3 (pleckstrin and Sec7 domain containing 3)
- RNASE4 (ribonuclease A family member 4)
- RPA3 (replication protein A3)
- S100A2 (S100 calcium binding protein A2)
- SAP30 (Sin3A associated protein 30)
- SLC25A37 (solute carrier family 25 member 37)
- SLC27A2 (solute carrier family 27 member 2)
- SLC48A1 (solute carrier family 48 member 1)
- SLPI (secretory leukocyte peptidase inhibitor)
- TCEAL9 (transcription elongation factor A like 9)
- TM4SF1 (transmembrane 4 L six family member 1)
- TSPAN7 (tetraspanin 7)
- UGDH (UDP-glucose 6-dehydrogenase)

Decreased expression (42):
APP ARMCX1 ASCL1 BAX CD24 CDH11 CHGB CILP COL5A1 COL8A2 CORO1A CPE DPP4 DPYSL3 EDNRA FBLN1 FBN2 FLRT2 FSTL1 G0S2 ID4 LAMP5 LPIN1 LRRC15 LRRC17
MFAP2 NEFH NR2F1 PLOD2 PXDN RFTN1 RUNX1T1 SERPINF1 SFRP1 SFRP4 SULF1 TGFB3 TMEM176B TSPAN8 TTC39A VCAN ZNF589
